Organism: Homo sapiens
Source: Enrichr library LINCS L1000 Chem Pert
Set type: genes differentially expressed after treatment with a drug or compound
Resource: https://clue.io/

Up-regulated or higher (50):
ACOX1, ALDOB, APOOL, ARHGEF6, ASIC2, ASMTL-AS1, BRAP, BSPRY, C5, CACNB2, CACTIN, CAV2, CCL25, CCND1, CHD1L, CORO1A, CPNE6, DDX4, DICER1, DPY19L2P2, DPYD, DTX3, DYSF, EIF1AX, ELF5,
GLRA3, GYG2, HDC, HFE, HMGA2, HSP90B1, HSPH1, IGHM, KRT4, LSM14A, MPC2, NFX1, NREP, NXT1, PPWD1, PRB1, PSMC6, PTK2B, SGF29, SH3BP5, SLC4A5, UBE3B, XPNPEP2, ZNF287, ZNF586

Down-regulated or lower (65):
CSGALNACT2 CCDC25 CPNE6 CARD10 SMAD3 CHN2 BLCAP CD7 COPE EVC ACSF2 CIAPIN1 ALDH2 CD55 IKBKB CNOT6 BBS4 PTGDR DRD1 BCLAF1 NOS2 NOTCH2 DOCK6 DNAJC6 COLGALT2
ATP2B2 IL16 CD47 GAL EAF2 ATP6V1G1 HBB SNX11 ZNF821 CNOT8 CRYZ HTR3A PPP4C ZNF83 IFT81 COPS8 CDC14A CCL8 NALF2 EPHA4 CDKN2D RADX TCF12 BECN1 CD320
CCDC91 PIGB CDC14B POP4 NAV2 CCDC81 PTPN13 P2RY14 IL6ST AKT1 ANK2 PPID AP3S2 POU4F3 APRT

Gene list: CPC013 SKB 24H-bg fa 0953-10.0
